Gene list: CA-57-TC62_10uM
Species: Homo sapiens
Database: Harmonizome dataset NIBR DRUG-seq U2OS MoA Box Gene Expression Profiles
Description: Dose=10uM, Montelukast, Leukotriene CysLT1 (LTD4) Antagonists targeting GPR17, CYSLTR1 (Novartis, 5281040)
Link: https://pubchem.ncbi.nlm.nih.gov/compound/5281040
Set type: drug perturbation
Association: gene-drug perturbation associations by differential expression of gene following drug perturbation
Measurement: gene expression by RNA-seq

Increased expression (6):
FBXW5, IFI27L2, RPL37A, CFHR1, GNA12, ANLN

Decreased expression (5):
- USP47 (ubiquitin specific peptidase 47)
- ATP6AP1 (ATPase H+ transporting accessory protein 1)
- ENAH (ENAH actin regulator)
- POTEF (POTE ankyrin domain family member F)
- TXNDC5 (thioredoxin domain containing 5)
